Organism: Mus musculus
Source: Enrichr library RummaGEO DrugPerturbations 2025
Set type: genes differentially expressed after treatment with a drug or compound
Resource: https://rummageo.com/

Up-regulated or higher (6):
- Artn (artemin)
- Il15ra (interleukin 15 receptor, alpha chain)
- Mycn (Mycn proto-oncogene, bHLH transcription factor)
- Ntn3 (netrin 3)
- Tmem198 (transmembrane protein 198)
- Traf3 (TNF receptor-associated factor 3)

Set: GSE201098 1 V 0 METFORMIN MOUSE
Study: GSE201098
